CPC016 A549 6H-ag 82-10.0
Homo sapiens, Enrichr library LINCS L1000 Chem Pert

Set type: genes differentially expressed after treatment with a drug or compound
Resource: https://clue.io/

Up-regulated or higher (104):
- NAP1L1 (nucleosome assembly protein 1 like 1)
- KCNN4 (potassium calcium-activated channel subfamily N member 4)
- PSORS1C2 (psoriasis susceptibility 1 candidate 2)
- TRAM2 (translocation associated membrane protein 2)
- MAPRE3 (microtubule associated protein RP/EB family member 3)
- KRT31 (keratin 31)
- TM9SF1 (transmembrane 9 superfamily member 1)
- PRPF18 (pre-mRNA processing factor 18)
- PPIA (peptidylprolyl isomerase A)
- TALDO1 (transaldolase 1)
- KDM6A (lysine demethylase 6A)
- BRD3OS (BRD3 opposite strand)
- IGFALS (insulin like growth factor binding protein acid labile subunit)
- TBC1D15 (TBC1 domain family member 15)
- PYGL (glycogen phosphorylase L)
- KCND2 (potassium voltage-gated channel subfamily D member 2)
- ST6GAL1 (ST6 beta-galactoside alpha-2,6-sialyltransferase 1)
- LMO4 (LIM domain only 4)
- TMEM109 (transmembrane protein 109)
- LPCAT4 (lysophosphatidylcholine acyltransferase 4)
- NSUN7 (NOP2/Sun RNA methyltransferase family member 7)
- SYNRG (synergin gamma)
- ID4 (inhibitor of DNA binding 4)
- CEP72 (centrosomal protein 72)
- NR0B1 (nuclear receptor subfamily 0 group B member 1)
- TAF6 (TATA-box binding protein associated factor 6)
- CEP290 (centrosomal protein 290)
- USP15 (ubiquitin specific peptidase 15)
- IFNW1 (interferon omega 1)
- NAV2 (neuron navigator 2)
- TMEM80 (transmembrane protein 80)
- SLCO5A1 (solute carrier organic anion transporter family member 5A1)
- HNRNPA3 (heterogeneous nuclear ribonucleoprotein A3)
- NPAS2 (neuronal PAS domain protein 2)
- DCAF11 (DDB1 and CUL4 associated factor 11)
- FPGS (folylpolyglutamate synthase)
- NRIP3 (nuclear receptor interacting protein 3)
- IL13RA1 (interleukin 13 receptor subunit alpha 1)
- IFT20 (intraflagellar transport 20)
- LRP3 (LDL receptor related protein 3)
- PTPN21 (protein tyrosine phosphatase non-receptor type 21)
- CH25H (cholesterol 25-hydroxylase)
- SIGLEC8 (sialic acid binding Ig like lectin 8)
- NR0B2 (nuclear receptor subfamily 0 group B member 2)
- SUB1 (SUB1 regulator of transcription)
- ITGA2B (integrin subunit alpha 2b)
- WSB1 (WD repeat and SOCS box containing 1)
- HEATR1 (HEAT repeat containing 1)
- KCTD7 (potassium channel tetramerization domain containing 7)
- DTX2 (deltex E3 ubiquitin ligase 2)
- MGAT4C (MGAT4 family member C)
- IGHMBP2 (immunoglobulin mu DNA binding protein 2)
- REEP4 (receptor accessory protein 4)
- CEP76 (centrosomal protein 76)
- KRT4 (keratin 4)
- LILRA5 (leukocyte immunoglobulin like receptor A5)
- POU3F1 (POU class 3 homeobox 1)
- PID1 (phosphotyrosine interaction domain containing 1)
- TANC2 (tetratricopeptide repeat, ankyrin repeat and coiled-coil containing 2)
- MGRN1 (mahogunin ring finger 1)
- SLC30A3 (solute carrier family 30 member 3)
- DBH (dopamine beta-hydroxylase)
- NPEPL1 (aminopeptidase like 1)
- TMEM8B (transmembrane protein 8B)
- FBXO9 (F-box protein 9)
- PPFIBP2 (PPFIB scaffold protein 2)
- KLHL26 (kelch like family member 26)
- ZWILCH (zwilch kinetochore protein)
- KIAA0485
- RAB11FIP2 (RAB11 family interacting protein 2)
- CAPRIN1 (cell cycle associated protein 1)
- UBR7 (ubiquitin protein ligase E3 component n-recognin 7)
- ZNF492 (zinc finger protein 492)
- TMED5 (transmembrane p24 trafficking protein 5)
- B9D2 (B9 domain containing 2)
- RREB1 (ras responsive element binding protein 1)
- UBE3C (ubiquitin protein ligase E3C)
- MARS1 (methionyl-tRNA synthetase 1)
- DBI (diazepam binding inhibitor, acyl-CoA binding protein)
- KLHL20 (kelch like family member 20)
- PDE4DIP (phosphodiesterase 4D interacting protein)
- P2RY2 (purinergic receptor P2Y2)
- MUSK (muscle associated receptor tyrosine kinase)
- PATJ (PATJ crumbs cell polarity complex component)
- MRPL15 (mitochondrial ribosomal protein L15)
- ALDH3A2 (aldehyde dehydrogenase 3 family member A2)
- IL22RA1 (interleukin 22 receptor subunit alpha 1)
- OR1D2 (olfactory receptor family 1 subfamily D member 2)
- MYCBP2 (MYC binding protein 2)
- PARM1 (prostate androgen-regulated mucin-like protein 1)
- PHKA1 (phosphorylase kinase regulatory subunit alpha 1)
- CNMD (chondromodulin)
- MTHFD2 (methylenetetrahydrofolate dehydrogenase (NADP+ dependent) 2, methenyltetrahydrofolate cyclohydrolase)
- BCAR3 (BCAR3 adaptor protein, NSP family member)
- RPA1 (replication protein A1)
- LONRF3 (LON peptidase N-terminal domain and ring finger 3)
- LDLRAP1 (low density lipoprotein receptor adaptor protein 1)
- CEND1 (cell cycle exit and neuronal differentiation 1)
- HUS1 (HUS1 checkpoint clamp component)
- PPIC (peptidylprolyl isomerase C)
- DTL (denticleless E3 ubiquitin protein ligase adapter)
- HUNK (hormonally up-regulated Neu-associated kinase)
- GABPB1 (GA binding protein transcription factor subunit beta 1)
- NRP1 (neuropilin 1)

Down-regulated or lower (79):
EEF1D, CNTNAP1, HLTF, ESS2, HEMK1, ADPRH, FXYD5, ABCA5, ACO2, TNFRSF4, EHMT1, SOX4, DDR1, CPS1, DEPDC1, ABCC3, RREB1, DDX3X, DKC1, APOOL, HCG4, AURKA, ASGR2, ZNF862, ABCA6,
PPAT, PTGDR2, DEPDC5, ACADL, CIB2, BABAM2, NOP14-AS1, PUM2, CCDC92, CAPRIN1, GGA1, PTPRK, FBP2, DHRS2, DOK4, DYNC2LI1, B3GAT1, CSN1S1, CMPK1, BIRC5, WDTC1, ARRB2, CCL5, HNRNPH2, ETHE1,
CEP85, CAT, CASP10, H3C11, ATG9A, H4C4, AP1M2, HADHB, CMAS, CLDN7, CDC40, QTGAL, CREB3L1, CYB5R4, ARHGAP25, DNAJC16, DNAJC4, CPS1-IT1, ASAP3, CSN2, CEP135, ATP6V0A2, ADA, CAPNS1, CHERP,
AKR1C1, KDSR, EIF1B, PRB1
